Set: CPC003 HCC515 24H-estradiol-10.0
Species: Homo sapiens
Database: Enrichr library LINCS L1000 Chem Pert
Set type: genes differentially expressed after treatment with a drug or compound
Resource: https://clue.io/

Up-regulated or higher (62):
AASS ABHD6 ACTL7A ACVR1B AP1S1 ATP2B3 BAG3 CAPRIN1 CAST CCND2 CD163 CD80 CPSF4 CRTAP CXCR4 DBI DDX4 DNMT1 DTX2 DYNC1LI2 EPS8 GABPB1 GCLC IGHM IL16
INO80B INTS9 ITCH KCND3 KCNK5 KLHL9 LAMP2 LGALS8 LOXL2 MAGI2 MARS1 MPP3 MPZL1 MSX1 NALF2 NPBWR2 NPRL3 ORC1 OSBPL7 PMP22 PMS2P5 POLR3G PRNP PRPF18 PSG3
RAD50 REEP4 SFRP1 SIGLEC8 SPICE1 SYNRG TAF1A TEX10 TJAP1 TXNRD1 UBR7 ZNF407

Down-regulated or lower (50):
ANKRD12 APEH ARHGAP35 ARID1A ATF4 BABAM2 BBX BCAT1 BCL7A BORA CASKIN2 CASP10 CD81 CDH2 CEACAM1 CLN3 CREBBP CREBZF DDX19A DHRS12 DHRS2 DNPH1 DPM3 DPY19L2P2 DRD1
EP300 FXYD6 GATA3 GREM2 GZMK HAT1 HEATR1 IGFBP1 ITGB5 KNOP1 NMT1 POLR1HASP PSMA2 RFNG SPX ZNF839 ZNF84 ZNF93 ZNHIT1 ZNRF4 ZP2 ZPBP ZRSR2 ZSCAN12 ZYX
